DEPDC5
Homo sapiens, Harmonizome dataset LINCS L1000 CMAP CRISPR Knockout Consensus Signatures

DEP domain containing 5. This gene encodes a member of the IML1 family of proteins involved in G-protein signaling pathways. The mechanistic target of rapamycin complex 1 (mTORC1) pathway regulates cell growth by sensing the availability of nutrients. The protein encoded by this gene is a component of the GATOR1 (GAP activity toward Rags) complex which inhibits the amino acid-sensing branch of the mTORC1 pathway. Mutations in this gene are associated with autosomal dominant familial focal epilepsy with variable foci. A single nucleotide polymorphism in an intron of this gene has been associated with an increased risk of hepatocellular carcinoma in individuals with chronic hepatitis C virus infection. Alternative splicing results in multiple transcript variants. [provided by RefSeq, Mar 2014] (NCBI Entrez Gene Database, 9681)

Link: https://ncbi.nlm.nih.gov/gene/9681
Set type: gene perturbation
Association: gene-gene associations by differential expression of gene A following perturbation of gene B
Measurement: gene expression by L1000 assay

Increased expression (250):
ADO XPO7 GREM1 FGFR3 ANOS1 RGS5 SSBP2 SLC1A1 SMC1A PAN2 LMO2 NPY1R CHN1 TMSB15A PRKD3 MAFB HOPX SLC39A14 PLSCR4 LDB2 HEPH PROM1 VCAM1 FCGBP BASP1
EGR2 CKS2 NUDT11 DPYSL2 SERPINA1 PLAT CDKN2C TENT5C SERPINI1 PRPS2 SELENOP PSMD4 DLK1 THY1 DAXX CXCL12 MARCKSL1 DPYSL3 TSPAN13 ARL6IP1 SPARC AKR7A2 FBXO11 GSTM3 ADIRF
PTGER4 CD302 ENPP1 SLC35A5 ADD3 KRT19 NAP1L3 TFPI ATP6V1D HMGB3 SLC25A37 NPL SLC22A4 GUCY1A1 TXNL1 PTPRD COL10A1 LXN PDE1A PCDH17 WDR7 THPO RLIG1 HS2ST1 SLC4A4
LY86 RAPGEF5 ADGRF5 RGS13 CD83 BEX1 CPVL RTN1 HSD17B4 DNAJA3 CA2 PIGK PTTG1 GLA MBOAT7 TNFAIP6 TIMM17B CRYZ SPINK2 MFHAS1 DNAJC12 BTK BANK1 GCH1 EIF4EBP2
TAL1 APOLD1 DIAPH2 TOB1 MACIR SMAD2 HIC2 DCXR CSPG5 GAL CTNNAL1 HHEX DNAJB4 PCCA GOLGA8A ARHGEF40 AKAP7 PLPPR4 TMT1A CDH3 ZBTB18 CSGALNACT2 SEMA6A ASPN PPP3CA
HAT1 TRAPPC2 LYZ MAP7 SERPINB4 EAF2 L1TD1 RPA3 CSTF2T PRKCB MSLN MMD SKAP2 CHEK2 SORD ENTPD4 SLC20A1 ANKMY2 NANOG CEACAM6 ABCC4 TNS3 IRS2 NR3C2 TMEM38B
PSD3 PDE10A NUP58 NUSAP1 KCNJ16 DLG5 PAQR3 GRB7 FA2H ZNF267 PTK2 XK PRKACB PLK1 CYRIA RSRP1 CLIC2 HADHA MYCN COL14A1 WWOX RGS4 CTSK CYP39A1 ACAA2
KCTD3 DIO1 HMGB2 ADH1C PHLPP1 GUCY2C SLC30A1 TMED5 VPS26A DACT1 GALNT3 ZWINT ZNF184 HSD17B2 COL5A1 TCN1 ENTPD1 PODXL CYTL1 POLI PTP4A2 IMPACT OLFM1 TEX30 NLGN4X
CNTNAP2 VCAN FMO5 UBE2S FUCA1 POLA1 KLHL23 HBB FKBP1B IGF1 HGF KBTBD11 NRGN RAMP1 TPST2 COMMD10 PDS5B HSPA13 FKBP4 ADCY9 CBX1 EIF4E TBL1XR1 KANK2 LBR
KIF2A FCRL2 HPRT1 TSFM PPIP5K2 NUDT21 ARHGAP19 MRPS30 EML4 LOXL2 CDC7 PRDX2 ZBTB10 ALCAM FSTL1 CDKN1B CKS1B ATG3 GOLM1 MTMR2 CSRP2 PARPBP FTSJ1 SRGN MRS2

Decreased expression (250):
HSPB1, RRS1, IGFBP2, RPS4Y1, IFITM1, IFI44L, PERP, ZNF91, KRT14, IFITM3, KLK11, SERPINB2, MX1, CHAC1, DSP, IFITM2, APOD, LGALS3BP, SFN, LCN2, EREG, AKR1C2, TACSTD2, EIF1AY, KRT5,
STAT3, UBE2L6, MMP7, AZGP1, KLK10, TNIP1, IFIT1, PGGHG, MVP, S100A2, USP18, CXCL10, CRYAB, EPS8L2, IFI44, TPM4, KRT16, CA12, SNAP25, KDM5D, HERC6, SRC, SIRT3, H1-0, EMX2,
TNFSF10, DSTN, CCL20, NIBAN1, TIMM22, KRT17, ALOX5AP, IFIT3, TRIM22, KRT23, RRBP1, INAVA, TRIP6, MLF2, ISG15, CXCL11, PYCARD, ZIC1, S100A11, LPAR6, TRAF3IP2, KRT6A, COL4A5, KLK5, IL32,
OAS2, CD9, POLR2D, ALDH1A3, CUX1, ATP2B4, TGFBR3, INPP4B, NFKBIA, C1QA, ADIPOQ, LTBR, MGP, AKR1C1, TUBA4A, RTP4, OASL, SVIL, RNF167, TPM2, IFI6, CRCT1, FLRT3, TPD52L1, MSX1,
YBX3, KRT7, EMP1, IFI35, LSP1, ASNS, KANK1, JAG1, FOSL1, IGFBP6, FGFBP1, TLE5, NXN, SLPI, FSTL3, SPRR1B, CADM1, MYO6, CFB, AUTS2, LAMP3, AKAP12, TGFB1, ADAMTS1, SHFL,
AK1, SCGB2A1, DHRS3, POLDIP2, CTSZ, SOCS2, ELF3, CRABP2, USP47, KLF6, LZTS3, ACTN4, BRD4, HMOX1, CPM, DNAJB2, ADA, KAZN, TES, FOXC1, LAMB3, HOXB7, FOLR1, HOXC10, FAM110B,
AKR1B10, TNFRSF1A, SLC7A11, COL9A2, TACC2, RHOD, FMOD, ESR1, SNHG14, ACSL1, OAS3, SLC26A2, TNFRSF12A, IRF9, RUSF1, ZMAT3, CCN5, FPGS, DENND2B, MYOF, OPTN, TM4SF1, ITK, GAB2, GPX3,
MAST4, NIT1, CTSD, TLN1, TRIB1, ERBB4, BHMT2, CSTA, REV3L, HLA-B, FXYD5, RAB11FIP1, HSPB6, LGALS8, GALNT14, CLDN3, BAX, SLC47A1, IRF7, C1RL, SLC67A1, PRAME, CDSN, IGLL1, ARMCX2,
STK32B, CEACAM1, ENAH, DEFB1, AMOTL2, NEDD9, RHOB, NEFH, RELA, AAMDC, ERCC1, TCIRG1, IL36G, COPS7A, STC2, PLIN1, JUND, CNPY3, CCR7, CIDEC, RBCK1, UPK1B, POLR2J, MYD88, CD74,
IVL, NUCB1, GPRC5A, PLIN3, PRSS8, MINK1, PMP22, CACNA1A, HEBP2, GLS, LIF, FGF9, NSG1, ALDH3A2, NOTCH1, CDKN1A, OAS1, CKAP4, MAPKBP1, HTRA1, GPR171, GUSBP3, SMTN, ZKSCAN1, STAT1
